Organism: Homo sapiens
Source: Enrichr library Diabetes Perturbations GEO 2022
Set type: genes differentially expressed in disease samples or models against controls
Resource: https://appyters.maayanlab.cloud/#/Gene_Expression_T2D_Signatures

Up-regulated or higher (175):
AARD, ACRV1, AFF3, AHR, ALX4, ANGPTL6, ANKRD1, ANKRD37, ANKRD55, AOC1, AQP7, ARG2, ATP13A4, ATP6V0D2, B3GNT5, BCL2L15, BFSP1, BHLHE41, BIRC5, BLK, BSPRY, C1QTNF5, CADM3, CAMK2A, CAP2,
CASQ1, CASS4, CATSPER3, CCDC142, CCSAP, CD163, CD83, CFAP74, CFTR, CHST10, CISH, CLDN23, COL6A5, COL7A1, CRTAM, CRYBA2, CRYBA4, CUX2, CYP7A1, DAZL, DBP, DIO3, DNAH12, DZIP1L, ECT2,
EDARADD, EDN1, EMID1, EPHA3, ERBB4, ERICH5, ESM1, ESRP1, ETNPPL, FBXL13, FCRLB, FKBP6, FMO2, FMO3, FMR1NB, FOLR1, FSD1, GADL1, GALNT14, GPR156, GXYLT2, GYPA, HAPLN3, HHEX, HPGD,
HS3ST4, IGFALS, IGFBP3, IGFLR1, INSL3, KCNIP3, KCNQ4, KCTD14, KLHDC9, KLHL29, LAMA1, LPIN1, LRIT2, LRRC15, LRRTM4, LTA, MAP2, MAPK10, MAPT, MC3R, MEIG1, MMRN1, MROH7, MROH8, MSMP,
MYC, MYH11, MYL9, MYO5C, NANOS1, ONECUT1, P2RX6, PAQR6, PAX1, PAX3, PBK, PCDHB9, PCDHGA10, PCDHGA9, PER3, PLA2G5, POPDC2, PPIL6, PPP1R26, PPP1R3A, PRMT2, PROK1, PTGFR, RAD51, RNF207,
RTBDN, SCGB3A1, SCN4A, SCN7A, SEMA3G, SFRP1, SHISA2, SHISA6, SLC14A1, SLC24A3, SLC26A8, SLC28A1, SLC30A8, SLC44A5, SLC45A2, SLC4A1, SLCO5A1, SMIM22, SMIM5, SNAI2, SOCS2, SOWAHA, SPTA1, SRPK3, ST8SIA1,
STK32B, SYCN, SYTL5, TAL2, TBX15, TK1, TMEM132D, TMEM252, TMEM59L, TMIGD1, TMOD2, TNFSF8, TOMT, TPO, TRAF1, TRHR, TRNP1, TWIST2, UBTFL1, UGT1A8, UPP2, USP2, WEE1, WNT2B, ZBED6

Down-regulated or lower (185):
GPNMB APCS EDA2R CD14 SPDEF ONECUT3 GAPT GALE SAA2 PTGDS GALR2 ADRA2A INHBE CCL5 S100A8 PDIA4 NR4A3 SACK1A TRPC3 TLR9 CDKN1A STEAP4 GBP6 HPDL SAA1
PRG4 A2M PABPC4L FABP5 GZMA BEX2 VCAN BHLHA15 TNFRSF10B MEOX1 ORM1 ACOD1 CRYBB3 DCLK1 TGM2 FFAR2 HRH2 COL10A1 GBP3 MANF FGG PTGDR SKA3 CASZ1 MYCN
IRAK3 NUCB2 RAD54L STEAP1 MORN4 SLC19A3 CXCL9 HYOU1 SLC41A2 DUSP4 GEMIN4 RASSF10 PATE2 C5AR1 CCDC112 TREM1 EML6 HSPA5 SLC9A7 KCNA7 FLNC SAPCD1 SLC2A12 EBI3 ITIH4
NR0B2 ASB2 FOXC2 FGA SLC13A5 RGS20 IKBKE DERL3 GALNT3 ITGAM RBL1 GBP4 S100A9 PTGES ASB5 SERPINE1 NUPR1 AOC3 SLC2A6 PRF1 HERC6 PHGDH GZMB ISG15 LCN2
SSTR3 PCDH9 GBP7 PSMB10 NKG7 GSG1 IL1RN CD244 ANKRD2 CLEC4D AMH HOXB8 RHOF RASD1 AURKB CYP26B1 SLAMF9 MTHFD2 MARCO SYVN1 NRG3 EGR1 KBTBD13 GBP2 FST
ORM2 MST1R FUT4 CRELD2 GNAT2 LIN7B CXCL13 PSAT1 ARC RAB37 MIOX ANKS6 ACTG1 SLC17A9 ZDHHC23 LRG1 SYNPO2L SLC22A12 TIMP1 SERPINA7 BCL2L14 CCDC149 FGB CACNA1B CEP55
CCL7 BTG2 NACAD STAG3 CRP ANXA8 ISM2 RNF225 CD300E LPAR3 SLC15A2 HPX CD207 EFNB3 ZBP1 LRRC18 SEBOX KLHDC7B ARSI TTC39A ETV4 GPRC5A SLC6A1 LHX1 NFE2
PRR22 CAPN11 SDF2L1 B4GALNT4 FPR2 DUSP8 UBD ATP4A KLHL41 SPRY4

Gene list: GSE158359 Vehicle-vs-FGF19 Mm Liver
Study: GSE158359
